# MCAM KD human GSE11951 sample 2759

Organism: Homo sapiens
Source: Enrichr library Gene Perturbations from GEO
Set type: genes differentially expressed after knockdown, knockout, mutation or overexpression of the named gene
Resource: http://www.ncbi.nlm.nih.gov/geo/

Up-regulated or higher (303):
ITM2B HMGN2 BEX2 ANXA6 TM9SF2 TMEM135 RPS5 TCEAL4 PFN2 SRP9 ITGB1 FHL2 DNAJB6 NDUFS6 PTX3 YPEL5 STK24 FLNB HSPB1 KLF10 DDX10 GDF15 NPC2 CMTM6 CRIM1
HSP90B1 CKS1B UCHL3 PSMB5 RSL24D1 CRADD CD99 TMEM230 COXFA4 SRPK1 XAGE1B ATP5PF PLAC8 ACTL6A POLR2K RPLP0P6 YWHAZ NBPF10 SMS LGALS8 RPL23 H3-3B FOSL1 DEK NBPF11
LAMTOR5 UQCR10 EIF1 RPL13A TBC1D4 IFITM2 FAM24B EIF3H RAB8A CCNB1IP1 RPL34 RPS6 CD55 POMP RPL21 ANKRD28 EIF2S2 GPX1 ADM ACTB ADORA2B RAB9A RASA1 RPL36A EMC2
AMOTL2 RPL10A SPRY2 PHLDA1 MYCBP2 RPS11 CDKN3 RPS14P3 IFITM3 MT1H RAB5A PFDN2 ARL6IP1 RPL22L1 SLC25A5 HLA-DRB1 NDUFB9 TCEAL8 IER3 ARHGDIB RPL3 HIF1A SNHG8 ASNS HMGB3
LAMC1 OST4 PEA15 TRMT5 UBA52 CXCL8 WARS1 PLK2 EXOSC8 RHOA NBPF15 RAD21 CCN1 PMAIP1 MORF4 MT1X SELENOK SRGN APLP2 CCN2 B2M ACADVL STK26 FAM156B MYOF
NR3C1 SUB1 UBL3 HSP90AB1 SEC11A PTTG1IP FZD6 CCNG1 PEBP1 ARMCX6 PLAT ACLY SYAP1 COX6C IFIT3 MAT2B RBBP7 EEF1A1 PRDX4 ATF4 MT1HL1 FDFT1 HLA-DRB5 CDCA7L MT-ND4
ZDHHC20 ACOT9 UBE2C NCEH1 TMEM14B FST SDCBP PAN3 F2RL1 SNHG32 OXA1L TMSB4X HSPA13 MICU2 ISG15 CDC16 SPINT2 FKBP1A LAMP1 TXNDC5 PTTG1 PDCD10 TIPARP PSMD10 CCT5
PCID2 IGFBP1 SQOR PPIA RPL9 RPL15 IL11 CD81 PLAU COMMD6 FBP1 RNASEK SOD1 SPANXA1 TTC19 CITED2 NAMPT SPANXC SAP18 RPS25 PPP4C CDC123 GDI2 PPP1CC COX7C
LDLR MAOA USP11 ILF2 ANLN SNRPB IFITM1 PSMD8 TBCC SEC13 LDOC1 HSD17B10 ARPC3 ARMCX2 HNRNPC TBCB NBPF14 MAGED2 ZFAS1 SNAPC1 MT1F HINT2 SPANXB1 LSM4 NDUFA12
CDK7 SLC3A2 DYNLT3 SCOC DUSP1 GABARAPL2 INHBB SRPX CLDND1 LASP1 BASP1 RPL28 UBC TARS1 MID1IP1 MRPL36 LOXL2 IRS2 RPL13AP6 PSMC1 APOO DAP IFI27 YBX1 DDIT4
NTN4 FOXQ1 RPS24 ECH1 VPS25 RAI14 ATP5F1B LOC100509764 DUSP6 RPL37 RPS3 ARF1 EIF4A1 BEX3 KLF4 UBB MT-ATP6 AJUBA CKAP5 COX8A IPO5 RPL18AP3 PRKAR1A DSTN MAFF
ERH PSAT1 NOTCH2NLA S100P EIF6 SAT1 RPL8 PQBP1 MT-CO2 AZIN1 TIMP1 NPC1 TMED2 PSME2 AP2M1 DUSP4 GLB1 PSME1 NDUFA1 HMGB1 UBE2T SSR4 PHGDH IGFBP4 GAS6
SLC25A6 PSMA1 LOC100505584

Down-regulated or lower (297):
RAP1B, RRM2, MT-ND3, PGAM1, FTH1P5, TMEM167A, YWHAB, BAG6, ASNSD1, PRDX3, LGALS1, MIF, UHMK1, TNFSF10, NEK7, NME1-NME2, SACK1D, PGM1, PPDPF, SNRPG, H4C3, TUBA1B, MMP1, PTP4A2, AMIGO2,
EEF1A2, ZCCHC24, TNFSF15, ARLN, MGST1, EPDR1, S100A16, GNG5, AREG, NACA, TAF7, RBFOX2, GPAT3, PRSS2, COX7B2, DCAF6, RPL36, CAV1, DUT, GPX4, NDRG1, MICOS13, PAIP1, TNPO1, C1QBP,
RPS4X, LGALS3, SRXN1, DNTTIP2, RCN1, DARS1, MMP24OS, TAX1BP3, PGK1, SEC31A, TOMM5, NELFE, PPME1, H2BC12, NME1, PSMD14, LYPLA1, LOC100505497, ENPP1, PRDX6, TMA7, C19orf33, KTN1, PXDN, FN1,
ATP5PB, YWHAE, ANAPC11, CTSC, AXL, PABPC4, GSDME, VEGFC, CST3, MEA1, RPS7, JTB, GLTP, HMGA1, VBP1, NDUFA11, IAH1, ITGA2, LBR, COXFA4L3, EEF1G, PTPN14, CKS2, PRSS3, RPS15,
MORC4, RPL29, NDUFA13, KARS1, EIF3CL, MLH1, UQCR11, HLA-C, FLNA, HSPA1A, TUBB6, F3, CSTB, RAB1B, TYMS, GPI, CAP1, TFRC, EEF1B2, COX7A2, CPOX, SAA2, ANXA2, MFAP2, EGR1,
TKT, OAZ1, ANXA5, PALM2AKAP2, S100A11, KRTAP2-3, H3P6, RNF11, CST2, UAP1, PSMG2, PALLD, THBS1, HDAC1, FABP5, TMEM126B, ARHGAP29, PGM5, TOMM6, RPS18, ODC1, MRPL14, RPL30, EMP3, SMURF2,
ABHD17A, TUBA1C, CST1, CYFIP1, TNNT1, RPL19, FTH1, PLOD2, TGFBI, FAU, PABPC1, GMFB, COPRS, RTL8C, FAM220A, RPL41, TUBA1A, LAMA5, DSP, EEF2, PCNA, PPIB, HLA-B, HNRNPH1, RPL24,
GBE1, CAPZA1, ACTG1, CYP1B1, ALDOA, SERPINE1, GJA1, RNF4, BSG, PKM, SFN, HSP90AA1, PTMAP5, LOC100507328, IER2, RNF128, PFN1, MTHFD1, ADGRE5, TRIR, GARS1, RPS17, RPL32, METTL5, CYCS,
PLOD3, CNN3, CDC20, ARHGDIA, NR2F2, DYNC2I2, RPL38, SH3BGRL3, S100A10, RPL7A, MARCKS, PTPRO, CST4, DPYSL2, ATP5F1E, RPLP1, PABPC3, LAMB3, MFSD1, SET, NIBAN1, CHCHD2, LAMTOR1, CDK2AP1, AKR1B1,
FTL, ASAP2, HLA-A, FERMT2, HPCAL1, RPL13, AP3S1, GABARAP, PAPSS2, SNRPD2, MKNK2, ANXA3, YWHAG, CXCR4, NDUFS5, PARK7, SOX9, YWHAQ, STARD7, TPI1, TSG101, SERBP1, VIM, KRT18, WSB2,
MSMO1, LDHA, UGCG, PPP1R18, SLBP, PDIA6, RPL4, RPL27, CPSF3, RPL7L1, BNIP3, NHP2, MYL6, TRIM28, MCAM, TOMM7, PLIN3, ZDHHC16, COMMD8, NRAS, EIF2S1, CPNE3, S100A6, RPL23A, ADI1,
RPL35, ADGRF5, TSPAN13, SUMF2, RAB31, TMEM14A, POLR2L, PPP1R14B, NFIC, MRPL15, NNMT, MRFAP1, CEMIP, RTN4, PCLAF, INSIG1, PNMA1, H2AX, SRI, CISD1, SLC20A1, HSPA8

Study: GSE11951
